Organism: Homo sapiens
Source: Harmonizome dataset LINCS L1000 CMAP Chemical Perturbation Consensus Signatures
Set type: small molecule perturbation
Association: gene-small molecule associations by differential expression of gene following small molecule perturbation
Measurement: gene expression by L1000 assay

Increased expression (210):
ICAM1 TSC22D3 SPSB1 DYRK3 UPP1 BSDC1 FLCN DNAJB9 MAFF GEM MAGT1 HSPA6 ADAM17 MTUS1 PTPRE RYBP HERPUD1 BNIP3L FICD KLF9 IER5 HBP1 JMJD6 ARMCX3 ZFP36
CD55 HYOU1 WHRN PELI2 CCDC28A SLC12A7 TLE3 ETV5 RAB31 ABL2 CXCL14 RAB40B MT1HL1 MT1E CFDP1 RNF24 FEM1C NFIL3 MT1H TSPAN7 ITSN2 RALA HSPA13 RNMT PBXIP1
PPP2R5B EIF2AK3 A2M ARID4B ECHDC3 PPP1R15A PAPSS2 NOL3 PLK3 HSD17B7 NPC1 WDR45 NMNAT2 LDLR HIVEP2 RNF19B MT1F TIAM1 SLC5A1 SPRY2 NDRG4 ATF3 NGFR DNAJB4 TRIB1
NEU1 SYF2 CCNG2 SPAG9 ASS1 TRIM2 IL36RN RNF103 CHAC1 ITIH5 ERP44 LY96 KLHL24 IRF7 TLE1 COQ10B MT1X RAP1GAP TIPARP WBP2 TCF7 KDM6B DUSP5 FOXO4 SGCE
ABCA5 CHGA MBNL2 PEG10 PPARD NFKBIA TSC22D2 INSIG1 KCNK1 ZNF222 SPATA2L OSBPL1A WBP4 DDR2 EDEM1 DUSP8 MORC4 RRAGC NRIP1 PLEKHA1 PLVAP PTPRH FAM131A TUBA1A YPEL5
CREB3L2 BCL6 INPP5K SKAP2 DUSP6 MAPK8IP3 CD79A TMEM41B TBC1D15 TMEM50B RND3 CYP17A1 NEFM PELI1 IFT20 RGS16 BAG3 CHIC2 UGDH GUSB GAS7 SMPDL3A HDAC5 SPSB3 MOCS1
LAMA2 ZNF394 PDE1C DNAJB6 TAC1 CNPPD1 TSPYL2 BMP2 SPRY4 SAMD4A CHST5 INSR JMJD1C SPINK1 CALCOCO2 ATP1A3 DNAJC6 TNFAIP3 JUND DCP1A TM6SF1 NPIPB3 FLRT3 CLDN5 IDI1
CEBPG PTPN6 ELMO1 TRIM9 GRK5 EZR SLC30A1 LIN37 COX5B PDIA4 TRIB3 RAB8B HMGCS1 DNAJB1 XBP1 SULT1C2 FBXW7 FBLN5 CEPT1 STX1A CLSTN3 TUFT1 CDK5RAP3 HABP4 BTG1
UNC13A MAP1LC3B CTSE KLF4 GOT1 PDLIM3 OGFOD1 PLXNA2 RCAN1 PNRC1

Decreased expression (254):
SPDL1, SEPHS1, ZNF692, POLA2, FIRRM, PSMC1, NSD1, ANAPC1, ANP32A, LRRC14, TDP1, DCTD, FOXE3, MSL1, NUP160, PLK1, SERBP1, MCM10, CSDE1, CDC123, KRT13, ZBTB14, PSRC1, ICE2, KCND1,
RFX7, BUB1B, CHAF1A, PSME3, KIF18B, TFDP1, IL12B, NOTCH2, NMT1, RARS1, MTNAP1, FOCAD, ZNF257, DEPDC1, LARS2, PRKD3, GLMN, CDK2AP1, RXRA, CDC25A, RBMX, PCDHGB4, INTS8, NUP155, ADGRE1,
RRP1B, CPAP, SRSF7, ZMYM3, PIGB, ESPL1, CDC16, POLD3, MYO19, CAPRIN1, SRF, NOL9, FAF1, PALS1, UQCRFS1, TTC4, MRM2, SCRN1, VANGL1, RAD54B, GTF2I, MED20, ST7, SMC2, GZMB,
GPR88, KEAP1, FEN1, ASH2L, KPNB1, DNA2, E2F5, ZNF613, PRRX2, WDHD1, MACROH2A2, PPWD1, OGFOD2, CFAP43, IFNG, PRUNE1, ANKRD26, EMSY, DLK2, WNT5B, NBN, INTS5, MRM1, RCC1L, DARS2,
ZNF41, ANP32B, MRPS14, PACC1, CHEK1, URI1, EPN3, GEMIN4, PFN2, CHERP, ID1, TMEM177, KIR2DS4, HDAC2, HAS2, PAPOLB, PKD2L2, TLR8, CBFA2T2, PAX9, HSD17B1, GRSF1, ZNF141, MNS1, CEP192,
SMCHD1, PDS5B, PPP2R2D, BAG2, DPPA4, SESN1, DNAI2, UMPS, ADGB, P2RY10, UBP1, WDR82, REPIN1, TUBGCP3, RUFY1, DGCR11, NAT10, RDH8, KHDRBS1, BTG2, CDCA3, POLR3B, NIF3L1, UPK1B, PIAS3,
PHF10, XRCC5, SMC4, LARP1, PITX1, SAXO6, SRRM1, ZHX3, PAXIP1, KDM8, ZNF780B, NAA50, ADRA1B, DRD5, INCENP, RAD23B, JAK2, CNP, LMNB1, ASIC2, LMNB2, COX10, RBL1, PPP1R17, SUMO3,
DYNLT1, PSMB5, DRC11, GTF3C2, TEX261, DHX57, MALT1, TRMT44, KIF11, TACC3, CAPN1, HNRNPD, RS1, UPK2, UBE2C, PPP1R14B, RRS1, IPO5, CHAF1B, CFAP68, DLGAP1, VRK2, ZNF208, MSH2, ERMP1,
HPS6, GLRA3, P2RY2, MBD3, PSMA4, UNC119B, KLHL9, TRIM14, LDAH, PTPRJ, MOB1A, DHX35, KIFC1, ADISSP, TSBP1, ZBED1, LPA, NUDT1, BTC, AGBL2, ZNF391, RRAGA, RFC3, CTPS1, TGFBRAP1,
SUV39H2, GFI1B, PRC1, NPHP4, TCERG1, TPX2, ARHGAP11A, CLCA3P, HMGN1, MEIS2, KANK2, EHMT1, DRD1, ZC3H4, TUBG1, DNAJC11, CCT4, MCM3, ASF1B, GBP1, CDC7, MPIG6B, FKBP10, POP1, CLUH,
ATP11A, CEP63, FBXW11, DHFR

Gene list: BRD-K27599706
